CPC009 HT29 6H-BRD-K26304855-10.0
Homo sapiens, Enrichr library LINCS L1000 Chem Pert

Set type: genes differentially expressed after treatment with a drug or compound
Resource: https://clue.io/

Up-regulated or higher (41):
- AAK1 (AP2 associated kinase 1)
- AP2B1 (adaptor related protein complex 2 subunit beta 1)
- ARHGAP19 (Rho GTPase activating protein 19)
- BBIP1 (BBSome interacting protein 1)
- C2CD2L (C2CD2 like)
- CD3E (CD3 epsilon subunit of T-cell receptor complex)
- CD44 (CD44 molecule (IN blood group))
- CPD (carboxypeptidase D)
- CPNE6 (copine 6)
- CYCS (cytochrome c, somatic)
- DBP (D-box binding PAR bZIP transcription factor)
- DCAF11 (DDB1 and CUL4 associated factor 11)
- DMWD (DM1 locus, WD repeat containing)
- DNTTIP2 (deoxynucleotidyltransferase terminal interacting protein 2)
- DTX2 (deltex E3 ubiquitin ligase 2)
- EPOR (erythropoietin receptor)
- EPS8L2 (EPS8 signaling adaptor L2)
- FSD1 (fibronectin type III and SPRY domain containing 1)
- GATA3 (GATA binding protein 3)
- HBB (hemoglobin subunit beta)
- HUNK (hormonally up-regulated Neu-associated kinase)
- ID2 (inhibitor of DNA binding 2)
- ID4 (inhibitor of DNA binding 4)
- ITCH (itchy E3 ubiquitin protein ligase)
- KBTBD11 (kelch repeat and BTB domain containing 11)
- KCND3 (potassium voltage-gated channel subfamily D member 3)
- LEPR (leptin receptor)
- MLEC (malectin)
- NEU2 (neuraminidase 2)
- NOS2 (nitric oxide synthase 2)
- NPY (neuropeptide Y)
- NR3C1 (nuclear receptor subfamily 3 group C member 1)
- NR3C2 (nuclear receptor subfamily 3 group C member 2)
- PAX4 (paired box 4)
- PAX8 (paired box 8)
- PLCE1 (phospholipase C epsilon 1)
- PLXNB2 (plexin B2)
- STX1A (syntaxin 1A)
- TANK (TRAF family member associated NFKB activator)
- TBC1D1 (TBC1 domain family member 1)
- TP53AIP1 (tumor protein p53 regulated apoptosis inducing protein 1)

Down-regulated or lower (69):
- ABHD2 (abhydrolase domain containing 2, acylglycerol lipase)
- AMDHD2 (amidohydrolase domain containing 2)
- ANGPTL2 (angiopoietin like 2)
- ARHGAP25 (Rho GTPase activating protein 25)
- ARHGAP35 (Rho GTPase activating protein 35)
- ATP2B4 (ATPase plasma membrane Ca2+ transporting 4)
- ATXN7L1 (ataxin 7 like 1)
- AUP1 (AUP1 lipid droplet regulating VLDL assembly factor)
- AURKA (aurora kinase A)
- CALU (calumenin)
- CASP3 (caspase 3)
- CD6 (CD6 molecule)
- CD84 (CD84 molecule)
- CHI3L1 (chitinase 3 like 1)
- CHIC2 (cysteine rich hydrophobic domain 2)
- CLEC16A (C-type lectin domain containing 16A)
- COL8A1 (collagen type VIII alpha 1 chain)
- COPS7A (COP9 signalosome subunit 7A)
- CPSF1 (cleavage and polyadenylation specific factor 1)
- CRB1 (crumbs cell polarity complex component 1)
- CREBZF (CREB/ATF bZIP transcription factor)
- CROCC (ciliary rootlet coiled-coil, rootletin)
- CTF1 (cardiotrophin 1)
- CTRL (chymotrypsin like)
- CYFIP2 (cytoplasmic FMR1 interacting protein 2)
- CYLD (CYLD lysine 63 deubiquitinase)
- CYRIA (CYFIP related Rac1 interactor A)
- DAG1 (dystroglycan 1)
- DAXX (death domain associated protein)
- DDX19A (DEAD-box helicase 19A)
- DEGS1 (delta 4-desaturase, sphingolipid 1)
- DHRS2 (dehydrogenase/reductase 2)
- EED (embryonic ectoderm development)
- FAM13A (family with sequence similarity 13 member A)
- GFER (growth factor, augmenter of liver regeneration)
- GJB1 (gap junction protein beta 1)
- HAND2 (heart and neural crest derivatives expressed 2)
- HDAC6 (histone deacetylase 6)
- HROB (homologous recombination factor with OB-fold)
- HTATSF1 (HIV-1 Tat specific factor 1)
- ICAM1 (intercellular adhesion molecule 1)
- ICAM3 (intercellular adhesion molecule 3)
- IGSF9B (immunoglobulin superfamily member 9B)
- JMJD6 (jumonji domain containing 6, arginine demethylase and lysine hydroxylase)
- KHDC4 (KH domain containing 4, pre-mRNA splicing factor)
- KLHL21 (kelch like family member 21)
- LIPA (lipase A, lysosomal acid type)
- MAP2K5 (mitogen-activated protein kinase kinase 5)
- MNAT1 (MNAT1 component of CDK activating kinase)
- NTRK2 (neurotrophic receptor tyrosine kinase 2)
- PSMD2 (proteasome 26S subunit ubiquitin receptor, non-ATPase 2)
- PUM2 (pumilio RNA binding family member 2)
- PVRIG (PVR related immunoglobulin domain containing)
- RAB3GAP1 (RAB3 GTPase activating protein catalytic subunit 1)
- RFX5 (regulatory factor X5)
- RHOV (ras homolog family member V)
- RPN1 (ribophorin I)
- SH3BP5 (SH3 domain binding protein 5)
- SKIC2 (SKI2 subunit of superkiller complex)
- SLC25A14 (solute carrier family 25 member 14)
- SMNDC1 (survival motor neuron domain containing 1)
- STAT5B (signal transducer and activator of transcription 5B)
- SYK (spleen associated tyrosine kinase)
- TMCO1 (transmembrane and coiled-coil domains 1)
- TP53BP1 (tumor protein p53 binding protein 1)
- TSR3 (TSR3 ribosome maturation factor)
- USP14 (ubiquitin specific peptidase 14)
- ZSCAN5A (zinc finger and SCAN domain containing 5A)
- ZSWIM1 (zinc finger SWIM-type containing 1)
